Organism: Homo sapiens
Source: Harmonizome dataset CMAP Signatures of Differentially Expressed Genes for Small Molecules
Set type: small molecule perturbation
Association: gene-small molecule associations by differential expression of gene following small molecule perturbation
Measurement: gene expression by microarray

Increased expression (99):
- TBKBP1 (TBK1 binding protein 1)
- ABCA2 (ATP binding cassette subfamily A member 2)
- DSCAM (DS cell adhesion molecule)
- SCAND2P (SCAN domain containing 2 pseudogene)
- MYOZ3 (myozenin 3)
- LRP4 (LDL receptor related protein 4)
- SCN5A (sodium voltage-gated channel alpha subunit 5)
- TBX5 (T-box transcription factor 5)
- LILRB2 (leukocyte immunoglobulin like receptor B2)
- ODAM (odontogenic, ameloblast associated)
- TRIM15 (tripartite motif containing 15)
- PDZK1 (PDZ domain containing 1)
- ADGRL2 (adhesion G protein-coupled receptor L2)
- PCDHB17P (protocadherin beta 17 pseudogene)
- LINC00115 (long independently transcribed non-coding RNA 115)
- BEGAIN (brain enriched guanylate kinase associated)
- DPF1 (double PHD fingers 1)
- DBF4B (DBF4B-CDC7 kinase regulatory subunit)
- BMP2 (bone morphogenetic protein 2)
- PHC3 (polyhomeotic homolog 3)
- PTAFR (platelet activating factor receptor)
- EBF2 (EBF transcription factor 2)
- TSC2 (TSC complex subunit 2)
- INSIG1 (insulin induced gene 1)
- FRMD1 (FERM domain containing 1)
- ZNF484 (zinc finger protein 484)
- ZNF407 (zinc finger protein 407)
- KRTAP5-8 (keratin associated protein 5-8)
- NRCAM (neuronal cell adhesion molecule)
- RNASE2 (ribonuclease A family member 2)
- KL (klotho)
- DLC1 (DLC1 Rho GTPase activating protein)
- GRM7 (glutamate metabotropic receptor 7)
- CTDSPL (CTD small phosphatase like)
- CEP152 (centrosomal protein 152)
- ZNF783 (zinc finger protein 783)
- EFR3B (EFR3 homolog B)
- KCNQ3 (potassium voltage-gated channel subfamily Q member 3)
- KIF21B (kinesin family member 21B)
- MAPK10 (mitogen-activated protein kinase 10)
- HECW1 (HECT, C2 and WW domain containing E3 ubiquitin protein ligase 1)
- NEU3 (neuraminidase 3)
- CLCN6 (Cl-/H+ antiporter 6)
- TOX (thymocyte selection associated high mobility group box)
- ANK2 (ankyrin 2)
- FGB (fibrinogen beta chain)
- ELK4 (ETS transcription factor ELK4)
- NOX1 (NADPH oxidase 1)
- DENND3 (DENN domain containing 3)
- NR1I2 (nuclear receptor subfamily 1 group I member 2)
- EDRF1 (erythroid differentiation regulatory factor 1)
- SDHD (succinate dehydrogenase complex subunit D)
- BMPR1B (bone morphogenetic protein receptor type 1B)
- SLC6A20 (solute carrier family 6 member 20)
- ZSCAN2 (zinc finger and SCAN domain containing 2)
- SLC15A2 (solute carrier family 15 member 2)
- RALGAPA1 (Ral GTPase activating protein catalytic subunit alpha 1)
- SH2D3A (SH2 domain containing 3A)
- ACACB (acetyl-CoA carboxylase beta)
- ITIH2 (inter-alpha-trypsin inhibitor heavy chain 2)
- ALDOAP2 (ALDOA pseudogene 2)
- SPHK2 (sphingosine kinase 2)
- MYH2 (myosin heavy chain 2)
- ARNT (aryl hydrocarbon receptor nuclear translocator)
- SYT13 (synaptotagmin 13)
- SHMT1 (serine hydroxymethyltransferase 1)
- BMP8A (bone morphogenetic protein 8a)
- MUC3B (mucin 3B, cell surface associated)
- ID4 (inhibitor of DNA binding 4)
- NRAP (nebulin related anchoring protein)
- MTCP1 (mature T cell proliferation 1)
- LIMD2 (LIM domain containing 2)
- PPP4R4 (protein phosphatase 4 regulatory subunit 4)
- GREM1 (gremlin 1, DAN family BMP antagonist)
- EPS8L1 (EPS8 signaling adaptor L1)
- TACR1 (tachykinin receptor 1)
- PTPRR (protein tyrosine phosphatase receptor type R)
- LAT2 (linker for activation of T cells family member 2)
- APBB1 (amyloid beta precursor protein binding family B member 1)
- B3GALT1 (beta-1,3-galactosyltransferase 1)
- ERO1B (endoplasmic reticulum oxidoreductase 1 beta)
- COBL (cordon-bleu WH2 repeat protein)
- IFNA17 (interferon alpha 17)
- ARHGAP28 (Rho GTPase activating protein 28)
- ANGEL2 (angel homolog 2)
- NXPE4 (neurexophilin and PC-esterase domain family member 4)
- KCNJ5 (potassium inwardly rectifying channel subfamily J member 5)
- STMN4 (stathmin 4)
- LRCH4 (leucine rich repeats and calponin homology domain containing 4)
- CIB2 (calcium and integrin binding family member 2)
- EHD2 (EH domain containing 2)
- ETV6 (ETS variant transcription factor 6)
- LRRK1 (leucine rich repeat kinase 1)
- SLA (Src like adaptor)
- ARID3A (AT-rich interaction domain 3A)
- PBOV1 (prostate and breast cancer overexpressed 1)
- SNCA (synuclein alpha)
- PCDHB3 (protocadherin beta 3)
- TADA3 (transcriptional adaptor 3)

Decreased expression (96):
- PITPNM1 (phosphatidylinositol transfer protein membrane associated 1)
- HNRNPA3P1 (heterogeneous nuclear ribonucleoprotein A3 pseudogene 1)
- CA5BP1 (carbonic anhydrase 5B pseudogene 1)
- PLD2 (phospholipase D2)
- ZC3H3 (zinc finger CCCH-type containing 3)
- SLC9A2 (solute carrier family 9 member A2)
- GPRIN2 (G protein regulated inducer of neurite outgrowth 2)
- SMPDL3B (sphingomyelin phosphodiesterase acid like 3B)
- ACSL5 (acyl-CoA synthetase long chain family member 5)
- GMPR (guanosine monophosphate reductase)
- EMSY (EMSY transcriptional repressor, BRCA2 interacting)
- HOMER2 (homer scaffold protein 2)
- THBS3 (thrombospondin 3)
- BFSP1 (beaded filament structural protein 1)
- NME5 (NME/NM23 family member 5)
- MSRA (methionine sulfoxide reductase A)
- TTLL7 (tubulin tyrosine ligase like 7)
- ASPSCR1 (ASPSCR1 tether for SLC2A4, UBX domain containing)
- SUZ12P1 (SUZ12 pseudogene 1)
- PRKACG (protein kinase cAMP-activated catalytic subunit gamma)
- ZNF768 (zinc finger protein 768)
- PGPEP1 (pyroglutamyl-peptidase I)
- FLT4 (fms related receptor tyrosine kinase 4)
- ID1 (inhibitor of DNA binding 1)
- PICK1 (protein interacting with PRKCA 1)
- SAMSN1 (SAM domain, SH3 domain and nuclear localization signals 1)
- ELP6 (elongator acetyltransferase complex subunit 6)
- ZNF276 (zinc finger protein 276)
- TNFRSF13B (TNF receptor superfamily member 13B)
- MOCS1 (molybdenum cofactor synthesis 1)
- TAB1 (TGF-beta activated kinase 1 (MAP3K7) binding protein 1)
- LPAR4 (lysophosphatidic acid receptor 4)
- ZNF668 (zinc finger protein 668)
- PIP5K1C (phosphatidylinositol-4-phosphate 5-kinase type 1 gamma)
- ARSB (arylsulfatase B)
- ALKBH4 (alkB homolog 4, lysine demethylase)
- RPRM (reprimo, TP53 dependent G2 arrest mediator homolog)
- HLA-DMB (major histocompatibility complex, class II, DM beta)
- PLEKHO2 (pleckstrin homology domain containing O2)
- CXCL3 (C-X-C motif chemokine ligand 3)
- NIPSNAP3B (nipsnap homolog 3B)
- SEC61A2 (SEC61 translocon subunit alpha 2)
- MEGF8 (multiple EGF like domains 8)
- SP140L (SP140 like nuclear body protein)
- PRSS53 (serine protease 53)
- C9orf40 (chromosome 9 open reading frame 40)
- MRM1 (mitochondrial rRNA methyltransferase 1)
- NUS1P3 (NUS1 pseudogene 3)
- MB (myoglobin)
- H1-3 (H1.3 linker histone, cluster member)
- DDX31 (DEAD-box helicase 31)
- YOD1 (YOD1 deubiquitinase)
- LMCD1 (LIM and cysteine rich domains 1)
- YY2 (YY2 transcription factor)
- MMP3 (matrix metallopeptidase 3)
- RAB40A (RAB40A, member RAS oncogene family)
- NUP62CL (nucleoporin 62 C-terminal like)
- RHOBTB2 (Rho related BTB domain containing 2)
- H4C5 (H4 clustered histone 5)
- MTSS2 (MTSS I-BAR domain containing 2)
- TRAF2 (TNF receptor associated factor 2)
- ASH1L (ASH1 like histone lysine methyltransferase)
- MOCS3 (molybdenum cofactor synthesis 3)
- OVGP1 (oviductal glycoprotein 1)
- PDE6B (phosphodiesterase 6B)
- PCOLCE (procollagen C-endopeptidase enhancer)
- SLC5A5 (solute carrier family 5 member 5)
- USP27X (ubiquitin specific peptidase 27 X-linked)
- ERN2 (endoplasmic reticulum to nucleus signaling 2)
- KLC2 (kinesin light chain 2)
- VPS50 (VPS50 subunit of EARP/GARPII complex)
- CRISPLD2 (cysteine rich secretory protein LCCL domain containing 2)
- LAX1 (lymphocyte transmembrane adaptor 1)
- B3GALT4 (beta-1,3-galactosyltransferase 4)
- ATAD3A (ATPase family AAA domain containing 3A)
- PLEKHF1 (pleckstrin homology and FYVE domain containing 1)
- VGF (VGF nerve growth factor inducible)
- TAGLN (transgelin)
- CCDC106 (coiled-coil domain containing 106)
- CYP27A1 (cytochrome P450 family 27 subfamily A member 1)
- TXK (TXK tyrosine kinase)
- CCNJL (cyclin J like)
- CNGB3 (cyclic nucleotide gated channel subunit beta 3)
- IFT140 (intraflagellar transport 140)
- TRMU (tRNA mitochondrial 2-thiouridylase)
- HDAC11 (histone deacetylase 11)
- ZMAT5 (zinc finger matrin-type 5)
- UNC119 (unc-119 lipid binding chaperone)
- MTA2 (metastasis associated 1 family member 2)
- ECE1 (endothelin converting enzyme 1)
- SULT1B1 (sulfotransferase family 1B member 1)
- DBNDD1 (dysbindin domain containing 1)
- ODF2 (outer dense fiber of sperm tails 2)
- PRSS22 (serine protease 22)
- CENPT (centromere protein T)
- H3C1 (H3 clustered histone 1)

Set: amoxapine-6650
